CPC001 HA1E 6H-selinidin-10.0
Homo sapiens, Enrichr library LINCS L1000 Chem Pert

Set type: genes differentially expressed after treatment with a drug or compound
Resource: https://clue.io/

Up-regulated or higher (63):
FERMT2 KAZALD1 OAT PPP2R5D IFT122 NBR1 ITGA2B PDGFRA BRD3OS TBC1D1 IL16 PRLH ATP6V0A2 PSMD10 PTMA PCBD1 ITGB3 CUL9 DYNC1LI2 HFE CALU MAP2K2 KRT31 CDH3 RREB1
MYCBP2 CXCR4 APOA1 RETSAT CEP76 PPP1R14B HUNK NPEPL1 GMFB UBR7 KRIT1 NTRK2 FBXO9 CPD SERPINB13 PPP1R7 PTN ADAMTS8 GNB5 PRNP MTMR7 IDUA TJAP1 NOX4 ZNF493
MEIS3P1 ITGA4 POLR2I NCR3 ATP6V0C KLHL9 ETF1 APOOL CACNA1I PRPF18 RNF34 HSPG2 INVS

Down-regulated or lower (43):
ADCY2, ARFRP1, ARHGAP25, ART3, ATF4, ATRX, B4GALT7, BABAM2, BPESC1, CCDC33, CCDC40, CCHCR1, CD24, CELF2, CENPM, CGREF1, CIB2, CNTNAP1, COL8A1, CYP2A7, DAXX, DENR, DHRS2, EIF1B, EPB41L1,
EPB41L2, FAM163A, GATA3, GHRHR, GPATCH8, HCG4B, HHEX, KXD1, NMT1, NUP153, PSMC6, SPAG7, TIPARP, UFM1, WDR26, ZNF821, ZNF862, ZNF91
